Organism: Homo sapiens
Source: Enrichr library LINCS L1000 Chem Pert
Set type: genes differentially expressed after treatment with a drug or compound
Resource: https://clue.io/

Up-regulated or higher (67):
- AARS1 (alanyl-tRNA synthetase 1)
- ABCG1 (ATP binding cassette subfamily G member 1)
- ACSL1 (acyl-CoA synthetase long chain family member 1)
- ADH1B (alcohol dehydrogenase 1B (class I), beta polypeptide)
- AKR1C2 (aldo-keto reductase family 1 member C2)
- ALDH1A1 (aldehyde dehydrogenase 1 family member A1)
- ALDH6A1 (aldehyde dehydrogenase 6 family member A1)
- AQP9 (aquaporin 9)
- ARG1 (arginase 1)
- ARHGEF2 (Rho/Rac guanine nucleotide exchange factor 2)
- ATF4 (activating transcription factor 4)
- BASP1 (brain abundant membrane attached signal protein 1)
- C4BPA (complement component 4 binding protein alpha)
- C5 (complement C5)
- CBS (cystathionine beta-synthase)
- CD163 (CD163 molecule)
- CD302 (CD302 molecule)
- CLEC2B (C-type lectin domain family 2 member B)
- CPS1 (carbamoyl-phosphate synthase 1)
- CTDSP2 (CTD small phosphatase 2)
- CTSS (cathepsin S)
- DAB2 (DAB adaptor protein 2)
- DDIT4 (DNA damage inducible transcript 4)
- EPS8 (EGFR pathway substrate 8, signaling adaptor)
- ERBB3 (erb-b2 receptor tyrosine kinase 3)
- FAM117A (family with sequence similarity 117 member A)
- FGG (fibrinogen gamma chain)
- FOXG1 (forkhead box G1)
- GABRP (gamma-aminobutyric acid type A receptor subunit pi)
- GCLC (glutamate-cysteine ligase catalytic subunit)
- GLUL (glutamate-ammonia ligase)
- GPX2 (glutathione peroxidase 2)
- HMGCS2 (3-hydroxy-3-methylglutaryl-CoA synthase 2)
- IGF2BP3 (insulin like growth factor 2 mRNA binding protein 3)
- IGFBP1 (insulin like growth factor binding protein 1)
- IRS2 (insulin receptor substrate 2)
- KANK1 (KN motif and ankyrin repeat domains 1)
- KCNJ2 (potassium inwardly rectifying channel subfamily J member 2)
- MAF (MAF bZIP transcription factor)
- MAN2A1 (mannosidase alpha class 2A member 1)
- MARCKS (myristoylated alanine rich protein kinase C substrate)
- MMP7 (matrix metallopeptidase 7)
- MTHFD2 (methylenetetrahydrofolate dehydrogenase (NADP+ dependent) 2, methenyltetrahydrofolate cyclohydrolase)
- MTSS1 (MTSS I-BAR domain containing 1)
- MYO10 (myosin X)
- NBPF10 (NBPF member 10)
- NTS (neurotensin)
- PBX1 (PBX homeobox 1)
- PCK2 (phosphoenolpyruvate carboxykinase 2, mitochondrial)
- PHGDH (phosphoglycerate dehydrogenase)
- PLCL2 (phospholipase C like 2)
- PLPP2 (phospholipid phosphatase 2)
- PLSCR3 (phospholipid scramblase 3)
- PSAT1 (phosphoserine aminotransferase 1)
- RABGAP1L (RAB GTPase activating protein 1 like)
- RAP1GAP (RAP1 GTPase activating protein)
- RASA1 (RAS p21 protein activator 1)
- SERPINA1 (serpin family A member 1)
- SLC24A3 (solute carrier family 24 member 3)
- SLC39A8 (solute carrier family 39 member 8)
- SLC7A1 (solute carrier family 7 member 1)
- SLC7A11 (solute carrier family 7 member 11)
- SNHG32 (small nucleolar RNA host gene 32)
- TRAF5 (TNF receptor associated factor 5)
- TSPAN8 (tetraspanin 8)
- ZBTB38 (zinc finger and BTB domain containing 38)
- ZIC1 (Zic family zinc finger 1)

Down-regulated or lower (54):
ADIRF, ANXA2, ATF3, BTG3, CCN1, CD24, CD9, CDC45, CKS2, CLU, COCH, CSRP2, CTNND1, CYP4B1, DHRS2, EFEMP1, EMP1, EZR, GOLT1B, GPM6B, HPGD, IER3, IFI6, JPT1, KRT13,
KRT19, KRT4, LAMA3, LGALS1, LGALS3, MCAM, MMP9, MSMO1, MXRA7, MYO1B, NKX3-1, NME1, NUTF2, PFKP, PNP, PTGDS, RANBP1, S100A7, SPARCL1, SQOR, TIMP3, TSPAN13, TUBA4A, TUBB2A, TUBB3,
TUBB4B, TUBB6, UBE2C, VCAM1

Gene set: LJP006 HEPG2 24H-HG-6-64-01-3.33
